Organism: Mus musculus (genes given as human orthologs)
Source: Harmonizome dataset RummaGEO Drug Perturbation Signatures
Set type: drug perturbation
Association: gene-drug perturbation associations by differential expression of gene following drug perturbation
Measurement: gene expression by RNA-seq

Increased expression (1690):
AAAS, AAGAB, AARS1, ABAT, ABCC1, ABCD3, ABCF1, ABCF2, ABCF3, ABHD2, ABHD4, ABLIM1, ACAD11, ACAD8, ACADVL, ACAP3, ACAT1, ACO1, ACOT11, ACOX1, ACOX3, ACP2, ACSBG1, ACSL6, ACSS1,
ACSS2, ACTR1A, ACTR8, ADAM17, ADAM22, ADAM23, ADAMTSL4, ADAR, ADARB1, ADCY2, ADCY5, ADCY8, ADD1, ADD3, ADGRA1, ADGRB1, ADGRB2, ADGRG1, ADGRL1, ADGRL2, ADH5, ADHFE1, ADORA1, AFAP1L2, AFG3L2,
AGAP1, AGGF1, AGL, AGO1, AGRN, AGTRAP, AHCYL2, AHI1, AHNAK2, AIFM1, ALAS1, ALDH18A1, ALDH1B1, ALDH1L1, ALDH4A1, ALDH5A1, ALDH7A1, ALDOC, ALG2, ALKBH5, AMBRA1, AMIGO1, AMOTL1, AMPD3, AMT,
ANAPC2, ANAPC7, ANGEL1, ANK2, ANKLE2, ANKMY2, ANKRD46, ANKZF1, ANO8, ANP32E, ANTXR1, ANXA11, ANXA7, AOX1, AP2B1, AP3B2, APBA1, APBA2, APBB1, APLP1, APLP2, APMAP, APOBEC1, APOE, APP,
AQP4, AREL1, ARF3, ARHGAP12, ARHGAP20, ARHGAP26, ARHGAP31, ARHGAP32, ARHGAP35, ARHGAP44, ARHGEF12, ARHGEF17, ARHGEF18, ARHGEF19, ARHGEF2, ARHGEF26, ARHGEF4, ARHGEF40, ARHGEF7, ARHGEF9, ARID5A, ARMCX3, ARNT2, ARRB1, ARRDC3,
ARSA, ARSB, ASAP2, ASAP3, ASB3, ASCC2, ASH2L, ASIC2, ASL, ASNS, ASPH, ASPNAT, ASRGL1, ASS1, ASTN1, ASXL1, ATAT1, ATF5, ATF6, ATF7, ATG13, ATG4C, ATG7, ATG9A, ATIC,
ATOH8, ATP1A1, ATP1B1, ATP1B2, ATP2A2, ATP2B4, ATP5F1A, ATP6V0A2, ATP6V1B2, ATP9A, ATRNL1, ATXN1, B4GAT1, BACE1, BACE2, BAG3, BAHD1, BAZ1B, BBS4, BCAN, BCAR3, BCAS3, BCKDHA, BCL2L1, BCL6,
BCR, BDH1, BDKRB2, BFAR, BHLHE40, BICDL1, BIRC6, BMERB1, BMP6, BNIP3L, BOC, BRD2, BRD3, BROX, BSDC1, BTBD9, C11orf96, C17orf58, C18orf54, C1orf115, C1orf21, C1orf216, C1orf226, C1orf50, C1QL1,
C1QL3, C1QTNF5, CA5B, CABLES1, CACHD1, CACNG8, CAD, CADM1, CADM4, CADPS, CADPS2, CALCOCO1, CALHM5, CALU, CAMK2B, CAMK2D, CAMSAP1, CANX, CAP2, CAPN5, CARHSP1, CASKIN1, CASKIN2, CASQ1, CASTOR2,
CBR1, CBR3, CBS, CBX4, CBX5, CBX6, CC2D1A, CCAR2, CCDC136, CCDC137, CCDC149, CCDC157, CCDC184, CCDC57, CCDC8, CCDC80, CCDC88C, CCDC93, CCDC9B, CCND1, CCND2, CCPG1, CD200, CD274, CD2BP2,
CD99L2, CDC42BPA, CDC42EP4, CDH11, CDH2, CDH4, CDH6, CDIP1, CDK5RAP2, CDK6, CDKN2B, CDON, CDS2, CELF1, CELSR2, CEMIP, CEND1, CEP128, CEP131, CEP170B, CEP250, CGNL1, CHADL, CHCHD10, CHD3,
CHD4, CHD5, CHD8, CHKA, CHL1, CHMP5, CHPF, CHPF2, CHRDL1, CHRNB1, CHST11, CHST2, CHST7, CITED1, CIZ1, CKAP5, CKMT1B, CLASP1, CLCN4, CLCN6, CLEC16A, CLIP2, CLIP3, CLIP4, CLPB,
CLPTM1, CLSTN1, CLSTN2, CLU, CLUH, CMTM4, CMTR1, CNP, CNTFR, CNTN1, CNTNAP2, COL18A1, COL22A1, COL23A1, COL4A1, COL4A2, COL4A6, COL5A2, COL5A3, COL8A1, COPA, COPB2, COPG1, COQ8A, CORO7,
CPAP, CPE, CPLX2, CPNE3, CPPED1, CPQ, CPSF1, CPXM1, CPXM2, CRB2, CREB3L2, CRELD1, CRISPLD2, CRKL, CRNKL1, CROT, CRTC1, CRY2, CRYBB3, CRYM, CRYZ, CSAD, CSF1, CSMD2, CSNK1D,
CSPG4, CSPG5, CTNNA1, CTNNA2, CTNNAL1, CTNNB1, CTNND1, CTPS1, CTR9, CTSB, CTSF, CTSL, CUL1, CUL9, CX3CL1, CYB5B, CYBRD1, CYP46A1, CYP4V2, CYP7B1, CYRIA, DAAM2, DAG1, DAGLB, DAPP1,
DARS1, DARS2, DBP, DCAF5, DCAF7, DCAF8, DCLK1, DCLK2, DCTN1, DDAH1, DDB1, DDO, DDR1, DDR2, DDX1, DDX17, DDX23, DDX51, DENND1A, DENND5A, DEPDC5, DGCR2, DGKK, DGLUCY, DHRS1,
DHRS7, DHX29, DHX30, DHX32, DHX34, DHX36, DHX37, DHX38, DHX8, DIAPH1, DIP2B, DIRAS2, DISP2, DISP3, DLAT, DLC1, DLG4, DLG5, DLGAP1, DLGAP4, DLST, DNAI2, DNAJA2, DNAJA4, DNAJB5,
DNAJB6, DNAJC1, DNAJC18, DNAJC28, DNAJC5, DNAL1, DNM2, DNM3, DOK5, DPY19L3, DPYD, DPYSL2, DPYSL3, DPYSL5, DRC9, DROSHA, DSTYK, DTNA, DTX1, DTX4, DUSP16, DVL3, DYNC1H1, DYNC1LI2, DYSF,
ECM1, EDNRB, EEF1A2, EEIG1, EFHD2, EFNA5, EFR3B, EFTUD2, EIF4G1, EIF4G3, EIF4H, ELAC2, ELP2, EMC1, EME2, EML1, EML3, EML4, EMX2, ENAH, ENPP5, EPB41, EPB41L2, EPB41L5, EPDR1,
EPHA5, EPHB2, EPHX1, EPHX2, EPN2, ERC1, ERLIN2, ETV5, EVA1A, EVC, EXOC3, EXOC3L4, EXOC4, EXOC7, EXTL1, FABP7, FADS1, FADS2, FAM124A, FAM131A, FAM168A, FAM181B, FAM193A, FAM216A, FAM219A,
FAM234B, FAM53B, FBF1, FBH1, FBLN1, FBLN7, FBXL20, FBXO21, FBXO32, FBXW7, FBXW8, FEM1A, FER1L5, FERMT2, FEZ1, FGF1, FGFR1, FGFRL1, FHDC1, FHL1, FKBP14, FKBP15, FKBP9, FLYWCH1, FMN2,
FMNL2, FMO5, FMOD, FNBP1, FNDC1, FOSL2, FOXJ2, FOXO3, FOXO4, FOXRED1, FRMD5, FRMD8, FRMPD1, FRMPD3, FSD1, FSTL1, FTSJ3, FUBP1, FUCA2, FXR1, FXR2, FXYD1, FXYD6, FYCO1, FYN,
FZD7, FZD8, G3BP2, G6PD, GAB2, GABARAPL1, GABBR1, GABRB1, GAL3ST3, GALNT16, GALNT17, GALNT18, GALNT2, GALR2, GANAB, GAREM2, GAS6, GATAD2B, GDAP2, GDI1, GDPD5, GFAP, GFM1, GFOD2, GFRA1,
GGTA1, GHITM, GJA1, GJA5, GLB1, GLB1L, GLDC, GLG1, GLI2, GLIS3, GLO1, GLUD1, GLUL, GLYR1, GMNN, GMPR, GMPS, GNAL, GNAO1, GNL2, GNS, GOLGA2, GOLGA3, GP1BA, GPAM,
GPAT4, GPC4, GPC6, GPD2, GPHN, GPKOW, GPLD1, GPM6A, GPR107, GPR75, GPRASP1, GPRASP2, GPRC5B, GPT2, GRAMD1B, GRIA1, GRIA3, GRIA4, GRID1, GRIK3, GRIK5, GSPT1, GSTT1, GTF2I, GTF3C1,
GTSE1, H1-2, HACD3, HACL1, HADH, HADHA, HADHB, HAPLN4, HARS2, HBS1L, HDAC9, HDGFL2, HDLBP, HEATR6, HECTD3, HECTD4, HEG1, HEPACAM, HEXIM1, HFE, HGS, HHIPL1, HIBADH, HIF1AN, HIP1,
HK1, HMBOX1, HMGCS1, HMOX1, HNRNPF, HNRNPH2, HNRNPK, HNRNPR, HNRNPUL2, HOMEZ, HOOK2, HPS6, HSD17B4, HSPA14, HSPA1A, HSPA2, HSPA4, HSPA5, HSPA9, HTRA1, HUNK, HYAL1, HYOU1, IARS2, ICAM1,
ID3, ID4, IDE, IER3, IER5, IER5L, IFNGR1, IFT122, IFT140, IFT172, IGF2R, IGFBP2, IGFBP3, IGFBP5, IGIP, IGSF3, IK, IKBKE, IKBKG, IL1RAP, IL34, IL6ST, ILF3, ILRUN, IMMT,
IMPACT, INF2, ING4, INKA2, INPP5F, INTS3, IP6K1, IPO13, IQCE, IQGAP2, IQSEC2, IRF1, IRF2, IRF2BPL, IRGQ, IRS2, ISLR, IST1, ISY1, ITGA7, ITGB1, ITGB5, ITPK1, ITPKB, ITSN1,
IVD, JAG1, JAK3, JAKMIP2, JCAD, JPH2, JUN, KALRN, KANK1, KANK2, KANK4, KAZN, KCNA6, KCNB1, KCNC1, KCND1, KCND3, KCNF1, KCNIP3, KCNJ10, KCNK1, KCNK10, KCNK2, KCNN3, KDM1A,
KDM2A, KDM4A, KDM4B, KDM5B, KDM5C, KDM6A, KEAP1, KHDRBS3, KIAA0040, KIAA0319L, KIAA0408, KIAA0930, KIAA1217, KIAA1549, KIAA1614, KIDINS220, KIF1A, KIF1B, KIF21A, KIF26A, KIF3A, KIF3B, KIF3C, KIF5A, KIF5C,
KIFBP, KIFC3, KLC1, KLC2, KLC4, KLHDC10, KLHDC4, KLHDC8B, KLHL29, KLHL32, KLHL7, KPNA2, KPNA6, KSR1, KTN1, L3MBTL3, LAMA5, LAMC1, LAMC2, LAPTM4A, LARGE1, LARP1, LCAT, LDHB, LENG8,
LETM1, LGALS3BP, LGI2, LGMN, LGR4, LHFPL4, LHX2, LIFR, LIPG, LIX1, LMO2, LOC728392, LOC728743, LONP1, LONP2, LONRF2, LOXL1, LOXL3, LPIN2, LPIN3, LPP, LRATD1, LRP10, LRP11, LRP5,
LRPAP1, LRPPRC, LRRC20, LRRC47, LRRC4B, LRRC61, LRRC75B, LRRK1, LRRN1, LRRN2, LRRN3, LRSAM1, LTBP1, LTBP3, LUZP2, LYN, LYNX1, LYPLA2, LZIC, LZTS3, MACROD1, MAGED1, MAGED2, MAGEE1, MAMDC2,
MAML2, MAN1A1, MAN1B1, MAN2A2, MAN2B1, MAP1A, MAP2, MAP2K1, MAP2K5, MAP4, MAP4K4, MAP7D1, MAPK10, MAPK4, MAPK8IP2, MAPKAP1, MAPRE1, MAPT, MARCHF8, MARS1, MATR3, MBD1, MCC, MCCC1, MCF2L,
MCTP1, MDGA1, MDH1, MED17, MEGF10, MEGF6, MEGF8, MEIS2, MEST, METTL16, METTL27, MFAP3L, MFN1, MFN2, MFSD2A, MFSD6, MGAT5, MGLL, MIB2, MICALL2, MID1IP1, MIGA1, MINK1, MIP, MKLN1,
MKRN1, MKX, MLC1, MLEC, MLYCD, MMP14, MMP15, MMP19, MOB3B, MOCS1, MOGS, MORC2, MORF4L2, MPDZ, MPP1, MPRIP, MRO, MSH6, MSN, MTA2, MTCL3, MTF1, MTHFD1, MTMR3, MTMR4,
MTMR9, MTSS1, MTSS2, MTURN, MTUS2, MTX1, MVB12B, MVP, MXRA8, MYBBP1A, MYCL, MYO10, MYO1E, MYORG, MYRF, NAA80, NAAA, NACC2, NAV1, NBR1, NCALD, NCAM1, NCAN, NCDN, NCOA4,
NCOA5, NCSTN, NDOR1, NDRG1, NDRG2, NDRG3, NDRG4, NDST1, NDUFS1, NDUFV1, NEBL, NECTIN1, NEDD4L, NEK9, NES, NF2, NFASC, NFE2L1, NFIB, NFIX, NFKB2, NFS1, NHERF1, NIBAN2, NID2,
NIM1K, NIPAL3, NKAIN2, NKRF, NKX6-2, NLGN2, NLGN3, NLRX1, NMNAT2, NMT1, NOL6, NOM1, NOP14, NOP2, NOVA2, NPAS3, NPC1, NPEPPS, NPLOC4, NPR2, NPTXR, NR1D1, NR2E1, NRCAM, NRXN2,
NSD1, NSG2, NTN4, NTNG2, NTRK2, NUAK1, NUAK2, NUCB1, NUDCD3, NUP210, NUP50, NWD1, NYNRIN, OAT, ODF2, OGDH, OGDHL, OLFML1, OLIG1, OLIG2, OPLAH, ORMDL3, OS9, OSBPL1A, OSGIN1,
OSMR, OTUD5, OTUD7B, OTX1, OXCT1, P2RY1, PAF1, PALLD, PALM2AKAP2, PANK1, PAPSS1, PAQR8, PARD3, PARD3B, PARVA, PAX6, PBX1, PBXIP1, PC, PCBP3, PCCA, PCCB, PCDH1, PCDH10, PCDHGA11,
PCDHGA12, PCDHGA4, PCDHGB4, PCDHGC3, PCDHGC5, PCNT, PCSK5, PCSK6, PCYOX1, PCYT1A, PCYT1B, PDCD11, PDE1B, PDE3A, PDE4A, PDE4B, PDE8B, PDGFB, PDHX, PDIA3, PDIA4, PDK1, PDK4, PDLIM4, PDP1,
PDXK, PDZD2, PDZRN3, PELI2, PELI3, PEX6, PFKFB3, PFKL, PFKM, PFKP, PGK1, PGLYRP2, PGM1, PHF14, PHLPP1, PHRF1, PHYH, PHYHIPL, PI4K2A, PIGB, PIK3C3, PIK3IP1, PIK3R4, PIP4K2B, PIP4K2C,
PKM, PKN1, PLA2G7, PLAAT3, PLAGL1, PLCB3, PLCE1, PLD2, PLEKHA7, PLEKHB1, PLEKHB2, PLEKHG3, PLIN3, PLOD2, PLOD3, PLPP1, PLPP3, PLPPR5, PLS3, PLSCR2, PLXDC2, PLXNA4, PLXNB2, PLXND1, PM20D1,
PNKP, PNMA8B, PNPLA6, PNPLA7, POFUT1, POFUT3, POGLUT2, POLR1A, POLRMT, POP1, POU3F2, POU3F3, POU6F1, PPARGC1A, PPIC, PPIP5K1, PPM1D, PPM1F, PPM1L, PPP1R10, PPP1R12B, PPP2R1A, PPP2R2A, PPP2R2C, PPP3CA,
PPT1, PRDM16, PRDX5, PRELP, PREP, PREX1, PRKAB1, PRKAR1A, PRKAR1B, PRKCA, PRKD1, PRNP, PROB1, PRPF19, PRPF6, PRPF8, PRRC2B, PRRG3, PSAP, PSD, PSD2, PSMC2, PSMC3, PSMD2, PSMD4,
PSME3IP1, PTBP1, PTBP2, PTCD1, PTER, PTGFRN, PTGR2, PTN, PTPN11, PTPN13, PTPRF, PTPRN, PTPRS, PTPRT, PTPRZ1, PTX3, PUS7, PXDC1, PYGB, R3HCC1L, RAB11FIP1, RAB11FIP3, RAB11FIP4, RAB11FIP5, RAB6B,
RABGAP1, RAD50, RALGPS1, RAMP1, RAP1GAP2, RAP1GDS1, RAPGEF1, RAPGEF2, RAPGEF3, RARS2, RASA3, RBFOX2, RBM10, RBM22, RBM28, RBSN, RCAN3, RCSD1, RDH10, RECQL5, RETSAT, RFC1, RFTN2, RFX4, RGL1,
RGP1, RGS12, RGS6, RGS9, RHOBTB2, RHOT2, RIC3, RIDA, RLIM, RMDN3, RNF123, RNF144A, RNF144B, RNF180, RNF20, RNF40, ROBO2, RORB, RPAP3, RPN1, RPN2, RPRM, RPTOR, RRBP1, RRP1,
RSU1, RTF1, RTN1, RTN3, RUBCN, RUNDC1, RUNX2, S1PR3, SAFB2, SALL2, SALL3, SAMD12, SAMD4A, SAMD4B, SAMD5, SARAF, SARM1, SART1, SASH1, SBK1, SBNO2, SCAMP5, SCAP, SCARB2, SCG3,
SCG5, SCML4, SCN2B, SCN3B, SCRIB, SCRN1, SCUBE3, SDC2, SDC3, SDCBP, SDHA, SDS, SDSL, SEC16A, SEC22C, SEC23B, SEC24C, SEC62, SECISBP2, SEL1L, SEMA3B, SEMA5B, SEMA6A, SEMA6B, SEMA6D,
SEPTIN3, SEPTIN4, SEPTIN8, SERTM1, SESN2, SESN3, SETD7, SEZ6, SF3B2, SF3B3, SFRP1, SFT2D2, SFXN3, SFXN5, SGCB, SGCE, SGPL1, SGSM2, SH2B2, SH3BP4, SH3PXD2A, SH3PXD2B, SHC3, SHISA6, SHISA9,
SHROOM3, SIK3, SIN3B, SIPA1L2, SIX3, SKI, SKIC2, SKP1, SLC12A4, SLC12A9, SLC16A1, SLC16A2, SLC16A9, SLC1A2, SLC1A3, SLC1A4, SLC22A17, SLC22A23, SLC23A2, SLC25A12, SLC25A18, SLC25A25, SLC25A42, SLC27A4, SLC29A3,
SLC35D1, SLC35F1, SLC38A2, SLC38A3, SLC39A11, SLC39A12, SLC39A14, SLC39A6, SLC3A2, SLC41A1, SLC41A2, SLC43A2, SLC49A4, SLC4A2, SLC4A8, SLC68A1, SLC6A17, SLC6A6, SLC6A8, SLC6A9, SLC8A1, SLC9A1, SLC9D1, SLCO1C1, SLIT3,
SLITRK5, SLU7, SMAD1, SMAD3, SMAD5, SMARCA2, SMARCA4, SMARCAL1, SMARCC1, SMARCC2, SMC1A, SMC3, SMG6, SMG7, SMIM45, SMPDL3B, SNAP47, SND1, SNPH, SNRK, SNRNP200, SNRNP70, SNW1, SNX14, SNX18,
SNX19, SNX27, SNX33, SNX9, SOCS7, SOD2, SORBS1, SORBS2, SORBS3, SORCS1, SORCS2, SORD, SORL1, SORT1, SOX1, SOX2, SOX4, SOX6, SOX8, SOX9, SPARC, SPARCL1, SPATA2, SPECC1, SPECC1L,
SPEF1, SPHK1, SPOCK2, SPON1, SPRING1, SPRYD3, SPTAN1, SPTLC2, SQLE, SQSTM1, SRBD1, SRGAP2, SRGAP3, SRPK2, SRXN1, SSRP1, ST3GAL2, ST8SIA2, STARD5, STARD8, STAT3, STAU1, STIM1, STIP1, STMN3,
STON2, STX1B, SUCLG1, SULT4A1, SUN2, SUPT5H, SUPT6H, SUSD6, SWAP70, SYBU, SYN1, SYN2, SYNGAP1, SYNGR1, SYNGR3, SYNM, SYNPO2, SYNRG, SYT11, SYT14, SYT17, SYT3, SYT9, SYTL2, TACC1,
TACC2, TAF6, TALDO1, TANC1, TAOK2, TAP1, TAP2, TAPBP, TAPBPL, TAPT1, TARDBP, TAX1BP1, TBC1D16, TBC1D5, TBC1D9, TBC1D9B, TBCEL, TCAF1, TCAF2, TCEAL3, TCF25, TCF7L2, TCHP, TCP11L2, TDRKH,
TECPR1, TECPR2, TEF, TERF2IP, TFCP2L1, TFE3, TFEB, TFG, TFIP11, TGFB2, TGFBRAP1, THOC1, THOC5, THRB, THSD4, TIMP2, TJP2, TKFC, TLE3, TLE4, TLN1, TLN2, TLR2, TM9SF4, TMBIM6,
TMEM127, TMEM132A, TMEM132B, TMEM132E, TMEM151B, TMEM200C, TMEM201, TMEM229A, TMEM255A, TMEM38A, TMEM43, TMEM44, TMEM47, TMEM63B, TMEM94, TMOD2, TMTC1, TNC, TNFAIP8, TNFRSF1A, TNIK, TNIP1, TNPO2, TNRC6B, TNS1,
TNS3, TOM1L2, TOP1, TOP2B, TOR4A, TOX2, TP53INP2, TRABD2B, TRAFD1, TRAK2, TRAPPC11, TRAPPC9, TRIL, TRIM2, TRIM26, TRIM32, TRIM35, TRIM37, TRIM44, TRIM45, TRIM56, TRIM9, TRIP10, TRMT1L, TRO,
TRPC4AP, TSHR, TSHZ2, TSLIG2, TSLIG3A, TSPAN33, TSPAN7, TSPOAP1, TSPYL4, TSSC4, TTBK2, TTC17, TTC23, TTI2, TTLL1, TTYH1, TTYH3, TUBB2A, TUBB3, TUBB4B, TXNDC16, TXNIP, TXNRD1, TYK2, U2AF2,
UACA, UBA1, UBE2H, UBE2O, UBE3B, UBE4B, UBQLN1, UBTF, UCHL1, UGGT1, ULK1, UPF1, UPP1, USF1, USO1, USP10, USP2, USP20, USP22, USP5, USP54, USP8, VANGL2, VAPB, VARS1,
VARS2, VCAM1, VCP, VGLL4, VIM, VIT, VPS35L, VPS39, VPS41, VRK3, VWA8, WARS1, WDFY2, WDR13, WDR24, WDR33, WDR46, WDR48, WDR6, WIPF2, WIPI1, WIPI2, WNK1, WNT9A, WSCD1,
WWC1, XPO6, XPR1, XRCC6, YAP1, YARS1, YPEL1, YPEL4, YWHAG, ZBTB4, ZBTB7C, ZC3H13, ZC3H4, ZC3H7B, ZCCHC18, ZER1, ZFYVE1, ZHX1, ZHX2, ZHX3, ZKSCAN1, ZKSCAN5, ZMAT3, ZMYM3, ZNF146,
ZNF319, ZNF354C, ZNF385A, ZNF423, ZNF436, ZNF48, ZNF512, ZNF521, ZNF646, ZNF652, ZNF703, ZNF704, ZNF740, ZNF777, ZNFX1

Decreased expression (1212):
TLR1, CCN4, LAMB1, EREG, UBE2S, MRPS24, ITGAL, SAMD10, ZFP36L2, LPXN, RPL37A, HIC1, RPL31, MILR1, SCN7A, GALNT11, ASB4, ST3GAL4, ALDH1A3, CLN5, CDK18, CSGALNACT1, RPL38, TNFAIP3, TTC6,
GABARAP, PRELID3B, CARM1, NCOA3, ATF1, IMPDH2, RPL5, ITPR3, RPS3A, C15orf61, UPP2, NACA, SLC25A37, EEF1B2, NLRP3, UPK1B, MTA1, CD48, GPR45, GLIPR1, SRPRA, CD52, BCCIP, CAVIN2, RPL26,
BOLA2B, KDM6B, SH3GLB2, FOXP2, RPL29, CTHRC1, ADAMTS15, GOLM1, TRPV4, CKS1B, S100A4, CSF2RB, ADCY7, PPP1R2, ARF4, SELPLG, GPR37, TIPE2, NET1, ARL1, R3HDML, LST1, VSTM5, RPS4X, SERF1B,
CFL2, GMIP, RPS15A, DTYMK, RAP1B, TLR7, FBN1, ADAMTSL5, ZNF362, NOX4, ESYT3, RPS13, PLSCR3, TM4SF1, TARM1, RNF166, SELENOW, SGO1, UAP1, GALNT1, MYO1G, C19orf38, RNF149, RPS17, HSCB,
BMP3, TM2D2, TMEM120A, VKORC1, TEAD2, DOCK2, TTC7A, ACOD1, OGFOD3, TMEM234, TM2D1, HP, KRCC1, ETNK2, RAC1, FOXA2, UQCRH, ECE1, VCPKMT, MAMLD1, RGS10, PLEKHG5, B3GAT3, RGS1, LSM5,
DBF4, GPSM3, CMTM8, COMT, STMP1, CCN3, ESYT2, HMGCS2, DNM1, PSME4, AP3S1, PLAUR, RPL10, RPS8, LTBP4, CDH13, POSTN, RFC5, NPM1, PFDN1, RYK, FXYD5, RPL7, NKX6-1, LYPLA1,
GAS2L1, LPCAT2, MICOS10, E2F8, ENTR1, FYB1, INPP5D, UCN, CDCA3, PTGER2, LAMA4, PAMR1, BTG1, NKIRAS2, S100A6, RPS15, LAMTOR5, EN2, FAU, EBI3, EPHA7, CREG1, TRAPPC4, SLC25A36, PPP4C,
SNAPIN, FOXF1, PRSS35, KCTD2, COX4I1, TMEM109, CMTM7, DPH3, STARD3NL, COA5, DUSP18, BCAS2, ASDURF, NBL1, KCTD12, HAUS4, NAV3, PIK3R6, SELENOP, ABHD14B, ANPEP, IRAK1, CMTM3, RPSA, NIPAL1,
METTL9, ARL4A, HOPX, CMC1, SNRPE, ADGRA2, FMO2, FLRT2, PMF1, CTSK, EIF3E, SPINT2, GGH, TOMM20, CHCHD3, CRAT, MMP13, RAC2, LAMTOR1, ZMYND19, DRAP1, CFAP126, AREG, RPL35A, B4GALT2,
SLC2A9, RRAGC, HPGDS, MARCKSL1, ILKAP, AFP, ALS2CL, NRP2, BOK, CH25H, SYNE3, PLPP2, SFXN1, CEBPZOS, MASP1, BLVRB, PPFIBP2, PPL, GCNT1, FPR1, EN1, CD300A, RPS16, YKT6, GATA6,
ACVRL1, SNX20, R3HDM4, TRAF3IP2, PIP4P1, RPS2, RIF1, PABIR1, CD24, SLC34A2, EEF1D, RBM3, RPS19, LCP1, TLE5, CAV1, CORO1A, FKBP1A, DTHD1, SIVA1, EMP1, MCTS2, GNG10, NPNT, USP1,
CNOT7, LPL, CD14, IFI30, TP53I11, SNRPD1, VILL, CDK2AP1, IGF1, VTI1B, GOLT1B, BOLA3, IRF5, SRP9, DENND6A, CSRP2, SERPINE1, TNFRSF11B, SAP30L, RPL18A, LY9, TRPV2, EVL, GNAS, C1QC,
ITGAM, LRRN4CL, CYP1B1, HMGA1, HVCN1, PALD1, RPL27, CDK4, FZR1, TRPM4, ITGB2, RPS26, SLAMF7, FOXD2, IL1A, SEMA3D, YBX3, MGARP, KGD4, CDT1, TIMM8B, SH2D4A, NOP56, ARL5B, FNDC10,
BATF, CEP15, TRA2A, JUP, HEXB, LSM2, CTDNEP1, WNT10B, SPOCK1, YBX1, PRKG2, FOXM1, E2F4, EMP3, TNFSF12, CD68, RPS20, RBX1, SLAMF9, PERP, RPL15, KCNAB1, PTPN7, KRT19, CCNA2,
TNFRSF12A, TGFBI, ATP2A3, MRPL54, SPATA1, NRAS, EVI2B, TOMM7, BTK, AP1AR, RNF128, DBN1, TMSB10, TMEM158, CX3CR1, P2RY14, CEBPA, TPM3, PLPP5, RPS10, RPS6, TMEM134, ALDH3A1, TENM3, DYNLL1,
IGSF6, RPL3, SLCO4A1, ANKH, COX8A, FABP5, GPER1, RASSF2, AIF1, LHFPL1, LYAR, RPS14, TPPP3, F13A1, PLD4, RPL6, IL6, IRX1, RPLP2, COA8, PFN1, PGAP2, PCDH19, RPLP1, TMEM80,
FTH1, CPED1, BTF3L4, IL17D, PHB2, ATP6V1G1, PALMD, C3AR1, FOXA1, MAZ, TMEM242, CFP, LURAP1L, MYL6, RPS7, NFAM1, C19orf33, TTC32, ZFPM1, IL1B, MORN4, RPL34, NOL7, GRB10, SLC25A39,
FDX2, GET3, DNAJC10, EEIG2, IGF2BP1, ARMC10, PCBP2, SSR4, MRGPRF, ARHGAP45, HCAR2, MED11, CYTH4, NUDT14, UBE2R2, POGLUT3, RPL19, SVIL, CISD2, CD244, FMNL3, CD180, CD55, PABPC1, COX7A2,
BAIAP2L2, ARPC5, TMEM119, PKIG, VAMP5, RHOQ, ABRACL, JDP2, INSIG1, SYK, ITIH2, KDELR3, DDX39A, SMIM10L1, TMSB4X, IGF2BP3, RPL17, TBCA, HECW1, SLIRP, ARPC5L, TOMM22, P2RX4, ORC6, VASP,
GJD3, PHC1, TMEM192, H2AZ2, LINGO1, PIK3AP1, SERP2, GALNT6, MS4A7, CCM2, RPS18, RPL8, INHBA, RPL24, SLC25A3, HINT1, PTPMT1, MS4A4A, NPM3, ARL8A, ZNF706, S1PR2, RPL32, FERMT3, WFDC1,
NDUFB9, MBD6, LSM1, LCP2, MMP12, MPZL1, MRPL52, ELK1, CD82, LINGO2, NOVA1, NPB, CTSS, NCF2, STYX, DNAJC21, ENPP2, MECOM, COL15A1, CHRM1, GNG2, CORO2A, ANKRD13A, ANG, IAH1,
RPL22L1, USE1, TMEM267, HK3, CD37, HCFC1R1, ATP5MJ, RND2, APCDD1, GNA12, GYPC, GJB5, SLC16A3, PYROXD2, GJB3, WDR83OS, EI24, RPL39, GNG11, WSB2, GAP43, MYLIP, DKK3, PMP22, TGFBR3,
TMEM126A, CD72, RPS5, LY86, ARL11, APH1A, BTF3, CHST1, TMEM100, ACD, ARLN, LPAR3, CNEP1R1, MLLT3, CREBZF, TNFRSF1B, PYURF, ADGRE1, LSM12, FKBP5, TSPAN17, FBXL14, EEF1G, CD9, PLCB1,
TYMS, RFNG, RASGRP3, ATP8B2, SPTSSA, NPY, GRK6, IGF2BP2, RPL13A, TAF10, ACSL1, IL1RN, EIF2A, NCKAP1L, RPL13, CMKLR1, RPL21, SLC7A7, TXN2, ANAPC5, CDC34, RBP4, PFDN5, TGFB1I1, DPY19L1,
USP21, CDO1, MCUB, AOAH, HHAT, PKN3, TMEFF1, PLEKHA5, TSPAN14, NEXN, VEGFB, CSGALNACT2, C16orf89, GPR31, ALKBH1, NDUFB11, LSM3, SERP1, UCP2, PRSS12, XXYLT1, RPS27L, RPL36A, LRRC32, CXCL12,
STARD10, RBIS, ITGB4, PYGL, RPS11, MSR1, RBM47, STMN1, EIF3M, SLC26A2, WNT6, DRAM1, WASF1, PGRMC1, AARD, MRPL32, FGFR2, STC1, LAT2, CBX1, ST3GAL5, BAIAP2L1, DNAJB13, PDE8A, SPG21,
C5AR1, SNAP23, KLF5, DKK2, PLEK, IFT25, FAM180A, AHNAK, LITAF, PHLDA1, SVBP, NCF4, HRAS, POFUT2, DUT, NPY1R, UBE2D3, DOK2, CRLF3, ST6GALNAC6, EYA2, CD84, ERGIC1, IRAK1BP1, PCGF2,
COX7A2L, BEAN1, IGBP1, PARP6, FAM241A, FCER1G, MCFD2, SHH, COMMD8, SRGN, NCBP2, TPGS2, LRRC25, CSNK1G2, LRIG3, CRYAB, FAAH, POLR1D, LMO4, PRRX2, THAP12, IL33, LEPROTL1, FAM114A1, NOP53,
KRTCAP2, DPP7, NGEF, TINAGL1, SULF1, ATP5PB, SASH3, GPSM2, MRPL30, ACER3, GPR84, TRAPPC6B, RELL1, PTRH1, ERI1, TYROBP, CIAO2A, SCARA5, LIMD2, FILIP1L, ZC3HAV1L, RPL23, ASB2, GNG5, ZDHHC2,
PIGM, ANTXR2, TAGAP, IL10RB, EBP, MSX1, BCL3, P3H4, RPS23, WDR5B, VTN, DAP, IDS, TLR8, TMEM60, GNPTAB, MCOLN3, CSF3, STAB1, POLR2M, ADGRE5, SCARA3, WBP1L, PRELID1, HSD17B7,
FAM149B1, DUSP10, SLC22A14, SDHAF1, ITGBL1, ASF1B, AK6, CD80, RIPK4, VAV1, RPL12, EYA4, EIF3K, TRAF4, PARVB, GUSB, LAPTM5, TGFA, BRCC3, TWIST1, SIGMAR1, OTULINL, MYH9, EEF1A1, SDC1,
ACOT7, SNU13, TUFT1, KLF4, BMP4, WNT10A, IRF8, TCF7L1, INAFM2, CAPG, CGN, COL6A1, FAM76A, CTSC, WAS, PDAP1, RBM7, COLEC12, PODXL2, EID1, BLOC1S2, TMEM167A, PCOLCE, PMEPA1, CAPN1,
AKT1, SYT12, PLPP6, PLK3, WBP1, TMA7, MAP3K3, NDUFC1, HCK, FAM174A, GPR176, CERS5, CSTB, SRSF3, NCBP2AS2, MYO1F, RPL35, HMGA2, ADIPOR1, MICAL2, AGPAT2, ADAM8, NCF1, LRRC75A, FAM117A,
ELF4, IQGAP1, BPGM, RNF126, PARVG, FBLIM1, ELL2, MCUR1, BRK1, TES, PILRA, RASSF4, CD36, LRCH4, KNSTRN, PDGFRB, PPP1R14B, EFNA3, RPS24, HRCT1, AUP1, NABP2, LMO7, OLFML2A, TPD52,
OLFML3, RHBDD2, CKAP2L, TEC, IL10RA, SPI1, ARPC1A, FOXP1, RACK1, CSF1R, FMNL1, SPON2, NDUFA6, NCKAP1, SNN, IRX5, OAZ1, CHST12, SCPEP1, CD53, ARHGAP30, MYO1C, ARHGAP10, RERG, NKAIN1,
SLC29A1, MCU, GSTO1, SIGLEC1, CAPSL, PRMT1, HSPE1, AOPEP, ARHGDIB, MRC2, TNFSF9, ARPC2, CLDN1, PXDN, FFAR4, PDS5A, CYP2S1, CYBB, MRPL57, ATP5PF, C12orf75, MOSMO, PTPRC, SEMA3A, C1orf53,
MYO5C, CD248, ATP6V0B, DCHS1, CHURC1, USF2, ASPA, MPG, PTAFR, ATP5MG, PTGS2, SLA, ROR2, RRM1, HTR1B, RPS29, COL3A1, FCRL2, ARSJ, MPST, CFAP300, SLC15A3, BIN2, GRAMD4, ADAMTS10,
CSNK1E, THBS2, PSD4, GLTP, HSF4, CCDC12, TADA2B, TXNDC17, COL8A2, DUSP7, UBE2C, CXCR4, AXL, DZIP1, GATAD1, TREM2, GDNF, CLEC12A, PLAC9, TTC9, ZDHHC4, TUBB, RPLP0, CIB2, TNF,
CARD19, SH2B3, ARPC1B, CFAP410, NINJ1, PIK3CG, RFLNB, ABCC3, NSA2, PTGES, SLC11A1, TFPI, MINPP1, C1QA, ISG20, MMP9, TMEM218, PRKCH, LGALS1, FBXO5, VCAN, PAX9, RAB28, TGDS, BRI3,
MCOLN2, POLR1C, COL1A1, MARCHF2, ARL2BP, PCDH18, CD109, TRPT1, APBB1IP, EDIL3, ACAA1, SERF2, CD164, DNAJC14, CENPB, HSD11B1, FBN2, SLIT2, HEBP2, CIAO2B, PLP2, CACFD1, SEMA4C, CEP83, CCL22,
MDM4, LYRM2, THBD, SH3RF1, RPL22, MBD3, RPS9, CLEC7A, TMEM123, RARRES1, GALNT10, BLNK, UBALD2, HSPB1, NDUFB5, RTRAF, OSBPL5, MGP, MRPL53, RPS25, TRAPPC2L, SSH1, RPL27A, SLC25A51, RPL30,
RTN4RL2, ANXA1, UQCC2, BAZ1A, ECM2, DCN, KITLG, LAD1, WDFY4, IER3IP1, SELENOT, TNFRSF11A, ZNF524, CLEC4E, SNAI1, FST, TNRC18, RTL3, ALOX5AP, ELOC, TTR, PROCR, EHBP1L1, PSMA1, ZDHHC8,
TIPIN, PSTPIP2, EPHA3, RPL41, CHPT1, COMMD10, NUPR1, SSC5D, OLFML2B, LMX1B, RFLNA, SOCS5, PRKAR2B, FABP3, UNC93B1, UBE2E3, MAPK3, RP9, CTDSP1, C1QB, IKZF1, LDLR, KMT5A, COX7C, KXD1,
PCGF3, MGAT4B, TLR6, RPL36AL, MS4A14, RPS3, CARD9, ST8SIA6, PTPN6, RPS28, MZT1, OST4, FLVCR2, IGF2, SCX, IRX2, RPL14, C3orf38, TNS2, RPL9, FGF7, TGFBR1, ISYNA1, COL6A2, PPARG,
WTIP, FMN1, PEDS1, PTP4A3, OSGIN2, CA13, FTL, HHEX, WIF1, MEDAG, PRRT1, GNGT2, RNF7, RAB3B, RPL11, RPL7A, ARHGAP25, HPSE, BCAT2, RASSF9, GEMIN7, ETS2, CNIH1, IL2RG, CLEC5A,
TMEM147, TAF1D, XBP1, PTGER4, EVI2A, TRIB2, GJB4, DPM2, EIF3H, ATP5F1E, DNPH1, KCNS3, CRCT1, MARCO, RNASE4, RPL23A, SAV1, SURF4, EEF1E1, RPL28, TBX18, POU3F4, ANAPC15, TBC1D20, CLEC4D,
SERINC5, ESYT1, RPL4, HS6ST2, STRADB, RPL36, FRS3, NADK, FCGR1A, IFNGR2, ATP2B1, RGS4, RPL18, RASA4, SLC16A10, FGD2, HCLS1, PLCB4, RAB6A, EIF3F, RASSF7, B4GALT5, CD33, ATP8B1, SH3BGRL3,
CARD10, P4HA3, TMX1, LIPA, METRN, CLIC5, HACD1, SH3KBP1, NKX3-1, TMEM38B, NPC2, SNRPF, TGFB1, DOCK8, MRRF, ADAM15, MBP, GFRA2, AIF1L, TGFBR2, CCNYL1, SCEL, RPS21, PRDX1, SERTAD4,
SLC48A1, RGS2, MTHFD2L, MMP2, CMPK1, STAP1, CLEC3B, FZD6, TCEA3, IRAK3, B4GALT1, LANCL1

Gene list: GSE227891_2_v_0_ethanol_mouse
astrocyte control input cortex cell line primary culture b6 fvb tg(aldh1l1 egfp/rpl10a)jd130htz/j fraction vs astrocyte ethanol trap cortex cell line primary culture b6 fvb tg(aldh1l1 egfp/rpl10a)jd130htz/j fraction (translating rna) (RummaGEO, )
Study: GSE227891
Link: https://rummageo.com/term-search?q=GSE227891
